Organism: Homo sapiens
Source: Enrichr library LINCS L1000 Chem Pert
Set type: genes differentially expressed after treatment with a drug or compound
Resource: https://clue.io/

Up-regulated or higher (155):
AAK1, ABAT, ADH1B, ADIRF, AGT, AKR1B1, ALB, ANK3, ANKRD10, ANKRD12, ANKRD36B, AQP1, ASAH1, ATF3, ATP6V0E2, BACE2, BAMBI, BANK1, BEX4, C2CD2L, C3, CCL5, CCN1, CDC42, CDK5R1,
CDKN1A, CDKN1B, CDKN2A, CELF2, CHEK1, CHERP, CHPT1, CHRDL1, CLU, CUTA, CXCL8, CYP26B1, DDX3Y, DUSP10, EDN3, EGR1, ENPP2, FAM107A, FEZ1, FKBP11, FOS, FOSB, GAD1, GADD45B, GAP43,
GHR, GNAS, GOLGA8A, GOLGA8H, GPM6A, GPM6B, GPR183, GPX3, H1-2, H2BC12, HLF, HOMER2, IDS, IFITM1, IGFBP3, IGFBP7, IL2RB, IRS2, ITGA7, ITM2A, JMJD1C, KIAA0485, LAMC1, LAMP1, LGALS3,
LGMN, LOC283683, LOC339290, LONP2, MAFB, MAP3K8, MAPK1IP1L, MAPT, MCTP1, MEOX1, MIR22HG, MSRA, MSX1, MXRA7, MYCN, MYL6B, NENF, NETO2, NFIB, NR4A2, NRCAM, NTRK3, P2RX5, PAK6, PCBP2,
PCCB, PCLAF, PCOLCE2, PDK4, PEBP1, PEG3, PER2, PHYH, PLIN2, PNMA1, POLG2, PPA1, PRKCB, QDPR, RAB38, RBP1, RBP4, RGS1, RND3, RNMT, RPL31, RPL36, RPS4Y1, RUNX3, SAMD4A,
SAT1, SCD5, SCP2, SEL1L3, SELENOP, SEPTIN4, SERPINB2, SERPINF1, SFRP1, SHANK2, SIK1, SMAD3, SNHG32, SOD2, SPEN, SSR4, TCF4, TENT5A, TGFBR3, TIPARP, TMOD1, TMPRSS3, TPD52, TPP1, TSPAN3,
TSPAN7, TUSC3, VAMP2, WT1, ZBTB18

Down-regulated or lower (78):
SEMA3C, SLC12A2, P3H2, GJA1, HSPA8, SULF1, EAPP, H1-0, TUBB4B, ATP1B1, ELOVL1, SPINK1, UBE3C, SMCO4, CDC42, TMEM165, SDC4, DIPK1A, PAPSS2, WNT5A, SYNCRIP, IL1R2, CLDN3, VAPB, CCNE2,
CHEK2, PSMG1, PMP22, MTRR, MAN1A1, PDPN, TPD52L2, LTF, DCK, CCNA2, LYZ, S100P, HAPLN1, CTSH, SLC16A3, ACP5, AMIGO2, HOXA10, SERPINB5, MSMB, TMPO, CD9, TAGLN2, MMP12, DDC,
AEBP1, CD24, POP4, HPGD, JPT2, LUM, IVNS1ABP, GTF2A2, DPYSL2, PCNA, SKIC8, POLE2, FPGS, DCN, ALOX5, GALE, CDC6, ATG3, G3BP1, S100A7, HOPX, LBR, POSTN, UMPS, HMGCS1,
PNP, PLN, CEACAM5

Gene list: LJP006 HT29 24H-A443654-3.33
